A549 MEPREDNISONE 1ΜM 24H
Homo sapiens, Enrichr library Sciplex Drug Perturbation Signatures 2025

Set type: genes differentially expressed after treatment with a drug or compound
Resource: https://jaspar.elixir.no/

Up-regulated or higher (497):
AAK1 ABHD2 ABTB3 ACLY ACTG1 AGAP1 AGO2 AGR2 AHCTF1 AHNAK2 AKAP1 AKR1B10 AKR1C1 AKR1C2 AKR1C3 ALDH3A1 ALDH3B1 ANKRD28 ANLN ANXA1 ANXA4 ANXA8L1 AP2A2 ARID4B ARL13B
ASCC1 ASH1L ASH2L ASPM ATIC ATP5MF ATP5MJ ATRX ATXN1 B2M B4GALT4 B4GALT5 BABAM2 BAX BAZ1B BAZ2A BBX BICD1 BLM BLVRB BORCS5 BRCA1 BRCA2 BRD10 BTF3L4
BUB1 BUD23 C2CD3 CA12 CAB39 CACNA2D1 CADM1 CADPS2 CALM1 CALM2 CAMKK2 CAP1 CAV1 CCDC137 CCDC14 CCDC150 CCDC18 CCDC88A CCNB1 CCND1 CCNJL CCP110 CCT5 CCT7 CD81
CDC16 CDK17 CDK6 CEMIP2 CENPE CENPF CEP128 CEP350 CHCHD3 CHD3 CHST11 CIZ1 CLASP1 CMIP CMSS1 COG1 COG8 COL4A5 CPSF2 CRTC3 CSPP1 CTCF CTDSPL2 CUEDC1 CUL1
CUL4B CUL5 CYRIB DCAF7 DCBLD2 DDX41 DHDDS DHX29 DIMT1 DNAJC5 DOCK1 DSTN DTL DUSP16 DYNC1H1 EDRF1 EEF1D EEIG1 EFNA5 EFTUD2 EIF3H EIF5 EIF5AL1 ELOVL6 ENAH
ENO1 EPB41L1 EPC1 EREG ERGIC1 ESF1 EXOC4 EZH2 FAM135A FAM13A FAT1 FBXO17 FBXO42 FCHSD2 FKBP1A FLNB FNBP1L FTL FUBP3 FYCO1 GABRB3 GALNT18 GANAB GAPDH GCLM
GLI2 GLIS3 GNAQ GNPDA1 GOLGA3 GOLPH3 GPATCH2 GPC1 GPC6 GRIN2B GTF2F1 GTF3C2 GTSE1 HACD1 HARS1 HAUS6 HECTD1 HECW1 HERC2 HIBADH HMGCR HMGCS1 HNRNPA3 HNRNPD HNRNPH1
HNRNPU HNRNPUL1 HP1BP3 HSD17B10 HSP90AA1 HSP90AB1 HSPA8 HSPD1 HUWE1 IER3 IFT81 IGF2BP1 IGF2BP3 IGFBP6 IMMP2L IMMT INTS10 INTS7 IPO7 IQGAP1 IQSEC2 ITPRIPL2 JARID2 KCNJ14 KIAA0930
KIAA1191 KIF11 KIF14 KIF18B KIF21A KIF3C KIF4A KIRREL1 KLHL20 KLHL8 KNOP1 KPNA2 KPNA4 KRT18 KRT19 KRT7 KRT8 KRT81 LAPTM4B LARP1 LIMS1 LIN52 LIN54 LIN9 LLGL2
LRP8 LURAP1L MACROH2A1 MAGI3 MAML2 MAP3K9 MAP4 MAP4K4 MARCHF6 MBTD1 MCM8 MED27 MELK METTL15 MGME1 MGST1 MIA3 MIB1 MICAL3 MKI67 MLEC MMS22L MPHOSPH9 MRPS25 MRPS35
MRTFA MSI2 MSN MTHFD2 MTIF2 MTPN MYL6 MYO1B MYOF NAT9 NCAPD2 NCAPG2 NDUFB6 NEBL NEDD4L NEMF NETO2 NFATC3 NFIB NFKBIA NHS NHSL1 NOLC1 NONO NOP58
NPC2 NR6A1 NRCAM NSD2 NSRP1 NUCB1 NUDT19 NUP153 NUP214 NUP62 NUSAP1 OPN3 ORC5 PABPC1 PACSIN2 PAFAH1B1 PARK7 PARN PBX1 PCBD2 PCLAF PCNX2 PCYT1A PDCD10 PDE4D
PDIA4 PEAK1 PES1 PFKFB3 PFN1 PHAX PHF14 PHGDH PHIP PHTF2 PIGN PKM PKP4 PLD5 PLEC PMM2 PNISR PNPT1 POLA2 POLE2 POLK POLR2L POTEF PPHLN1 PPM1G
PPP1CA PPP3CA PPP4R3B PRAG1 PRCC PRKAR2A PRKCA PRKCE PRPF31 PRR11 PRRC2C PSMA3 PSMB5 PSMD1 PSMD2 PSPH PTBP2 PTK2 PTPRF PUM3 PYDC1 QSER1 R3HDM2 RAB10 RABGAP1
RABGAP1L RABL6 RACK1 RAD51B RAN RBL1 RBM15 RBM39 RBM47 RBMS1 RC3H2 RFC2 RFX2 RFX7 RGS17 RHOBTB1 RNFT2 RPL18A RPL23A RPL28 RPL7 RPL7L1 RPLP0 RPLP1 RPLP2
RPS13 RSL1D1 RSPO3 RSRP1 RTN3 S100A10 S100A6 SAMD1 SCFD2 SH3GL1 SH3PXD2B SIPA1L3 SKA2 SLC25A3 SLC2A1 SLC31A1 SLC38A6 SLC38A9 SLC41A2 SLC44A1 SLC6A6 SLC7A6 SLF1 SLIT3 SMAD3
SMAD5 SMAD6 SMCHD1 SMG1 SMG5 SMIM44 SMURF2 SMYD4 SND1 SNRNP200 SNRPA SNRPB SNTB2 SNX24 SNX5 SPG11 SPTBN1 SRGAP1 SRGAP2 SSB ST6GAL2 STAG2 STIL STK24 STRBP
SUMF2 SUMO2 TADA2A TANC1 TASOR2 TBC1D8 TBCE TBL1XR1 TCERG1 TET2 TGFBRAP1 TGOLN2 THADA TIMM50 TK1 TKT TMEM120B TMEM168 TMEM230 TMTC2 TNFAIP8 TNS3 TOP2A TPD52 TPI1
TPR TPX2 TRIML2 TRIP11 TRRAP TTC1 TUBA1B TUBA1C TUBB TUBD1 TULP4 UBA3 UBB UBE2E2 UBE2G1 UBE2I UBE2J1 UBIAD1 UBR5 URI1 USP6NL UVRAG VPS72 WDHD1 WIPF1
WNK1 WWC1 WWC2 XRCC3 XRCC5 XRCC6 YEATS2 YIPF5 YWHAB ZCCHC7 ZDHHC20 ZDHHC5 ZER1 ZHX1 ZNF148 ZNF207 ZNF367 ZNF518A ZRANB3 ZSWIM8 ZWILCH ZZZ3

Down-regulated or lower (500):
ABCC2, ABCC3, ABCC4, ABL2, ACSL3, ACYP2, ADAM10, ADCY9, ADIPOR2, ADNP, ADNP2, ADPGK, AFF4, AHCYL1, AKAP10, AKAP13, AKAP9, AKR1A1, AKT3, ALCAM, ALDH1A1, ALG8, AMBRA1, ANAPC5, ANGPT1,
ANK3, ANKIB1, ANKRD11, ANKRD27, ANKRD44, ANP32B, AOPEP, AP3D1, APP, ARF4, ARFGEF2, ARHGAP26, ARHGAP35, ARHGAP5, ARHGEF2, ARHGEF28, ARID1B, ARL15, ASPH, ATE1, ATM, ATP11B, ATP13A3, ATP1B1, ATP1B3,
ATXN3, AUTS2, AVPI1, B4GALT1, BAIAP2L1, BAZ2B, BCL11B, BCL2L13, BICDL1, BLVRA, BMPR1B, BNIP2, C5, CALR, CARNMT1, CBFB, CCDC91, CCNL1, CCSER2, CD2AP, CD46, CD63, CDC123, CDC27, CDC42SE2,
CDK13, CDK19, CEACAM6, CHD9, CHORDC1, CLDN2, CLINT1, CLIP1, CLIP2, CLIP4, CLPTM1, CLPX, CLU, CNNM2, CNTN1, CNTNAP3B, COA1, COL18A1, COL5A2, COP1, CP, CRIM1, CSGALNACT1, CSTPP1, CTBP2,
CTSD, CTSL, CUX1, CYSTM1, DENND4A, DENND4C, DGKH, DHRS3, DIP2B, DIS3L2, DKK1, DNAJC10, DNMBP, DOCK5, DSCAM, DSG2, DUSP4, DUSP5, EFR3A, EGLN1, ELMO1, EML2, EML4, EPRS1, EPS8,
ERC2, ERRFI1, ETF1, ETFA, EVA1C, EXOC6, EZR, FADS2, FAF2, FAM107B, FAM168A, FAM193B, FAM222B, FBXL20, FBXW11, FCGBP, FGFR1, FHIT, FLNA, FMNL2, FN1, FNDC3B, FOSL1, FOXP1, FSTL4,
FTO, GALM, GALNT15, GATAD2B, GCNT2, GFPT1, GLG1, GMDS, GPATCH8, GPCPD1, GPRC5A, GPX2, GRAMD1A, GRAMD1B, GRB14, GRID1, GSK3B, GSR, GULP1, HACD3, HAGH, HDLBP, HECTD4, HERC1, HGSNAT,
HIF1A, HIP1, HNRNPC, HOOK3, HSP90B1, HSPA9, ICE2, INPP4B, INVS, ITGA6, ITGB1, ITGB5, JMJD1C, JUP, KANK1, KDELR1, KDM3B, KDM5A, KDM5B, KIF13B, KIF16B, KIF3B, KIF5B, KMT2E, KYNU,
LAMB1, LARGE1, LGALS12, LGALS3BP, LGR4, LIMD1, LIPH, LITAF, LMNA, LONP2, LPGAT1, LPP, LRMDA, LRP10, LRP1B, LRP6, LRRFIP2, LSM14A, LTBP1, MACROD2, MAML3, MAN2A1, MAN2C1, MAP2K4, MAP3K2,
MAP4K3, MAP4K5, MBTPS2, MED13, METTL16, MFHAS1, MISP, MKLN1, MLXIP, MORF4L1, MPRIP, MTCL1, MTUS1, MUC5AC, MUC5B, MUSK, MYH10, MYO1D, MYO1E, MYO9A, MYO9B, MZT2B, NBEA, NCOA1, NCOA3,
NECTIN2, NEDD4, NEDD9, NFAT5, NFE2L2, NFIA, NINL, NLN, NPAS2, NPEPPS, NPLOC4, NQO1, NR1H2, NR2C1, NR3C1, NR4A1, NRDC, NRG1, NRIP1, NTN4, NTS, NUB1, OPA3, OPHN1, OSBPL10,
OSBPL9, OSGIN2, P4HB, PACS1, PALLD, PAQR5, PARD3, PARP4, PATJ, PBRM1, PCED1B, PCMTD1, PDE3A, PDE7B, PDE8A, PDIA3, PDIA5, PDLIM5, PDPR, PER2, PERP, PGRMC1, PHACTR4, PHC3, PIAS1,
PICALM, PLA2G4A, PLCB1, PLCB4, PLCE1, PM20D1, PMPCB, POGZ, PON2, PPP1R12A, PPP2CB, PPP2R2D, PPP6R2, PREPL, PRKCI, PRKCSH, PRPF38B, PRPF8, PSMD12, PSME4, PTEN, PTPN12, PTPRJ, PTPRK, PTPRM,
PUM1, RAB1A, RAB2A, RALGAPA1, RALGPS2, RANBP17, RAP1B, RAPH1, RARRES1, RASA2, RBFOX3, RBM23, RC3H1, RHBDD3, RHOF, RHPN2, RIC8B, RLIM, RNASE1, RNF13, RNF145, RNF19A, RNF213, RNF216, ROCK2,
RPL13A, RPS11, RPS12, RPS15, RPS18, RPS19, RPS21, RPS5, RSF1, RUFY2, S100A4, SAE1, SAMD4A, SAMD5, SCAF1, SCAF8, SCARB2, SCN9A, SCYL2, SELENOS, SEMA3A, SENP6, SEPTIN7, SERINC5, SETBP1,
SF3B2, SGMS1, SH3D19, SH3PXD2A, SH3RF1, SHANK2, SKP1, SLC12A2, SLC12A6, SLC20A2, SLC25A13, SLC25A43, SLC35B4, SLC38A1, SLC4A7, SLC9A7, SLTM, SMARCA1, SMARCAD1, SMIM14, SMYD3, SNX14, SNX29, SOS1, SOS2,
SPAG9, SPAST, SPATS2, SPIDR, SPRED1, SPRED2, SQSTM1, SREBF2, SRSF4, SSR1, ST3GAL3, STAT3, STK38, SVIL, SYNE2, SYT1, TACC1, TACC2, TAOK3, TASOR, TASP1, TBC1D16, TBC1D9B, TBK1, TENT2,
TESC, TFCP2, TFPI, THRB, THSD4, THSD7A, TM4SF1, TM4SF20, TM7SF3, TM9SF4, TMC7, TMCC1, TMEM41B, TMEM87A, TMOD3, TNPO1, TNPO2, TNRC18, TNRC6A, TP53BP1, TPD52L1, TPM1, TPM4, TPT1, TRA2A,
TRIM37, TRPC1, TSG101, TTC17, TTC7A, TTLL7, TXN2, TXNDC11, TXNRD1, UBE2E1, UBE2H, UBE2R2, UBE2Z, UBE3C, UBL4A, UCHL1, UNC13B, UNK, USP15, USP24, USP3, USP32, USP36, USP42, USP53,
VCL, VGLL4, VIRMA, VMP1, VSIG10, WARS1, WASL, WDR43, WSB1, WWTR1, XIAP, XPO1, YWHAZ, YY1, ZBTB20, ZFAND6, ZMAT4, ZMIZ1, ZMYM2, ZMYND8, ZNF532, ZNF592, ZNF609, ZSWIM5, ZSWIM6
